Organism: Homo sapiens
Source: Harmonizome dataset LINCS L1000 CMAP Signatures of Differentially Expressed Genes for Small Molecules
Set type: small molecule perturbation
Association: gene-small molecule associations by differential expression of gene following small molecule perturbation
Measurement: gene expression by L1000 assay

Increased expression (22):
- 1060P11.3
- NEAT1 (nuclear paraspeckle assembly transcript 1)
- SERPINE2 (serpin family E member 2)
- TXNIP (thioredoxin interacting protein)
- MFAP5 (microfibril associated protein 5)
- ASNS (asparagine synthetase (glutamine-hydrolyzing))
- HMGCS1 (3-hydroxy-3-methylglutaryl-CoA synthase 1)
- DDIT4 (DNA damage inducible transcript 4)
- TRIB3 (tribbles pseudokinase 3)
- AARS1 (alanyl-tRNA synthetase 1)
- NUCB2 (nucleobindin 2)
- MSMO1 (methylsterol monooxygenase 1)
- DNAJB9 (DnaJ heat shock protein family (Hsp40) member B9)
- FADS1 (fatty acid desaturase 1)
- INSIG1 (insulin induced gene 1)
- GLRX (glutaredoxin)
- DDIT3 (DNA damage inducible transcript 3)
- CCNG2 (cyclin G2)
- PTX3 (pentraxin 3)
- NPY1R (neuropeptide Y receptor Y1)
- PCK2 (phosphoenolpyruvate carboxykinase 2, mitochondrial)
- TSC22D3 (TSC22 domain family member 3)

Decreased expression (3):
CLEC2B PTGS2 NR4A2

Gene set: BRD-K83213911_PF 750_HT29_6.0_h_80.0_um
